# LJP007 A375 24H-idelalisib-10

Organism: Homo sapiens
Source: Enrichr library LINCS L1000 Chem Pert
Set type: genes differentially expressed after treatment with a drug or compound
Resource: https://clue.io/

Up-regulated or higher (61):
- GSN (gelsolin)
- TFF1 (trefoil factor 1)
- ACSL3 (acyl-CoA synthetase long chain family member 3)
- PLEKHB1 (pleckstrin homology domain containing B1)
- XIST (X inactive specific transcript)
- MOK (MOK protein kinase)
- RHOV (ras homolog family member V)
- TNC (tenascin C)
- LIMCH1 (LIM and calponin homology domains 1)
- SOX9 (SRY-box transcription factor 9)
- KCNN4 (potassium calcium-activated channel subfamily N member 4)
- GAB2 (GRB2 associated binding protein 2)
- GSTA4 (glutathione S-transferase alpha 4)
- CLDN3 (claudin 3)
- CYB5A (cytochrome b5 type A)
- THBS4 (thrombospondin 4)
- CSRP1 (cysteine and glycine rich protein 1)
- PROM1 (prominin 1)
- CD24 (CD24 molecule)
- GPRC5A (G protein-coupled receptor class C group 5 member A)
- CTSE (cathepsin E)
- CXCL2 (C-X-C motif chemokine ligand 2)
- ATP6V0E2 (ATPase H+ transporting V0 subunit e2)
- KLF9 (KLF transcription factor 9)
- CXCL3 (C-X-C motif chemokine ligand 3)
- GPX3 (glutathione peroxidase 3)
- CD55 (CD55 molecule (Cromer blood group))
- SYNM (synemin)
- CLDN18 (claudin 18)
- PSCA (prostate stem cell antigen)
- MIA (MIA SH3 domain containing)
- MAFB (MAF bZIP transcription factor B)
- ANXA10 (annexin A10)
- CEACAM6 (CEA cell adhesion molecule 6)
- CXCL8 (C-X-C motif chemokine ligand 8)
- SOD2 (superoxide dismutase 2)
- DEPP1 (DEPP autophagy regulator 1)
- HP (haptoglobin)
- CEMIP2 (cell migration inducing hyaluronidase 2)
- PRAF2 (PRA1 domain family member 2)
- GBP2 (guanylate binding protein 2)
- GPATCH8 (G-patch domain containing 8)
- BTG1 (BTG anti-proliferation factor 1)
- FABP5 (fatty acid binding protein 5)
- SERPINA3 (serpin family A member 3)
- TENT5A (terminal nucleotidyltransferase 5A)
- POLD4 (DNA polymerase delta 4, accessory subunit)
- SERPINB1 (serpin family B member 1)
- NQO1 (NAD(P)H quinone dehydrogenase 1)
- PHLDA1 (pleckstrin homology like domain family A member 1)
- DAAM2 (dishevelled associated activator of morphogenesis 2)
- WFDC2 (WAP four-disulfide core domain 2)
- MLPH (melanophilin)
- TCN1 (transcobalamin 1)
- PGC (progastricsin)
- CST3 (cystatin C)
- LGALS3BP (galectin 3 binding protein)
- ERBB3 (erb-b2 receptor tyrosine kinase 3)
- DUSP6 (dual specificity phosphatase 6)
- AKR1B10 (aldo-keto reductase family 1 member B10)
- LDOC1 (LDOC1 regulator of NFKB signaling)

Down-regulated or lower (30):
ALCAM, ALDH1A2, BIRC2, CPB1, DAXX, DDX3Y, DENND1B, DKK1, EIF1AY, FXYD2, GTPBP8, HSPH1, IFI27, KDM5D, KRT5, LUM, MAMLD1, MSMB, MXRA5, PDZK1, PEG10, PLA2G4A, PTGDS, QPRT, RGS2,
RND3, RPS4Y1, SLC30A1, TACSTD2, TUSC3
